Set: CPC012 HT29 6H-BRD-K74797618-10.0
Species: Homo sapiens
Database: Enrichr library LINCS L1000 Chem Pert
Set type: genes differentially expressed after treatment with a drug or compound
Resource: https://clue.io/

Up-regulated or higher (40):
- ST3GAL6 (ST3 beta-galactoside alpha-2,3-sialyltransferase 6)
- CACFD1 (calcium channel flower domain containing 1)
- CENPI (centromere protein I)
- LIMCH1 (LIM and calponin homology domains 1)
- LYRM1 (LYR motif containing 1)
- ARHGAP32 (Rho GTPase activating protein 32)
- HSP90B1 (heat shock protein 90 beta family member 1)
- SH3BP5 (SH3 domain binding protein 5)
- CASKIN2 (CASK interacting protein 2)
- CEP97 (centrosomal protein 97)
- AKAP13 (A-kinase anchoring protein 13)
- KHDRBS3 (KH RNA binding domain containing, signal transduction associated 3)
- C6orf62 (chromosome 6 open reading frame 62)
- EIF3K (eukaryotic translation initiation factor 3 subunit K)
- CDHR1 (cadherin related family member 1)
- EP300 (EP300 lysine acetyltransferase)
- CENPN (centromere protein N)
- SYNGR3 (synaptogyrin 3)
- POLD4 (DNA polymerase delta 4, accessory subunit)
- HSPH1 (heat shock protein family H (Hsp110) member 1)
- CANT1 (calcium activated nucleotidase 1)
- CD81 (CD81 molecule)
- DDX18 (DEAD-box helicase 18)
- PHGDH (phosphoglycerate dehydrogenase)
- AGO2 (argonaute RISC catalytic component 2)
- SMC1A (structural maintenance of chromosomes 1A)
- CLN3 (CLN3 lysosomal/endosomal transmembrane protein, battenin)
- B3GALT1 (beta-1,3-galactosyltransferase 1)
- DMAC2 (distal membrane arm assembly component 2)
- LOXL1 (lysyl oxidase like 1)
- ALDOB (aldolase, fructose-bisphosphate B)
- PNLIPRP2 (pancreatic lipase related protein 2 (gene/pseudogene))
- CGGBP1 (CGG triplet repeat binding protein 1)
- ERLIN1 (ER lipid raft associated 1)
- MELK (maternal embryonic leucine zipper kinase)
- ERGIC3 (ERGIC and golgi 3)
- IGHM (immunoglobulin heavy constant mu)
- PTK2B (protein tyrosine kinase 2 beta)
- ETHE1 (ETHE1 persulfide dioxygenase)
- NR2F6 (nuclear receptor subfamily 2 group F member 6)

Down-regulated or lower (13):
ABCD3 ACOX1 APBB2 CCNH COPS8 DCP1A DIPK2B DTX2 HESX1 ITCH NOS3 PLCB3 SMYD3
